# BRD-K69932463_AZD-8055_HME1_24_h_0.04_um

Organism: Homo sapiens
Source: Harmonizome dataset LINCS L1000 CMAP Signatures of Differentially Expressed Genes for Small Molecules
Set type: small molecule perturbation
Association: gene-small molecule associations by differential expression of gene following small molecule perturbation
Measurement: gene expression by L1000 assay

Increased expression (100):
1060P11.3, ABCA1, ADRB2, AMFR, AMIGO2, ANO1, ANXA4, AXL, BSG, CCN1, CCND1, CD14, CD44, CD55, CFLAR, COL18A1, COL4A5, COL8A2, DKK3, DNAJB2, DUSP4, ECHDC2, EFNA1, EGFR, EIF3F,
EMP1, ERBB2, F2R, F2RL1, FBN2, FGFR2, FNBP1, GOLGA8A, GOLGA8B, GRN, GUSBP3, HBP1, HMGA2, IDS, IFI44L, IFI6, IFITM1, IFITM2, IFITM3, IGF2BP2, IGFBP7, IL1B, INPP4B, IRS1, ISG15,
LAMA3, LAMB3, LAMC2, LAMP2, LGALS3, LOC100505650, MAN2B1, METRN, MICAL2, MMP1, MMP7, MXI1, MYC, NOP53, NPIPB3, PABPC4, PAPSS2, PDCD4, PLA1A, PLEKHA5, RAMP1, RFTN1, RGS10, RIOK3, RNASET2,
RNMT, RPL22, RPL31, RPL36, SH3BGRL, SLC16A6, SNHG32, SOD2, SOX4, SP100, SPATA20, SQSTM1, SST, ST6GALNAC2, SULT1C2, TFPI, TFPI2, TNFSF10, TPM1, TPP1, TSC22D1, VPS28, WDR13, WDR45, ZNF277

Decreased expression (104):
AKR1C2, CENPF, TSPAN13, TF, CSRP2, EBP, KRT15, TACC3, SCD, CDC25A, TPX2, CKS1B, CDKN3, UBE2S, TFAP2B, DEPDC1, CXCL12, MKI67, AGTR1, TRIM2, S100P, PHGDH, HSPA14, UBE2C, DHCR24,
EZH2, ZWINT, CDCA8, STEAP1, DLGAP5, CKS2, SPP1, RACGAP1, HMMR, PBK, MSMO1, AKR1B10, PIP, CSTA, FDFT1, BIRC5, ASNS, AKR1C3, H4C3, TRIM29, GCLM, CENPA, CCNA2, PCNA, RCAN1,
CYP1B1, CDH1, CDC7, CCNF, KIF20A, PTTG1, NCAPG, PARP2, ACSL1, MYBL2, TMPO, AQP3, IFRD2, CDC42, SFN, CCL19, UCHL1, GATA3, LBR, SLC2A3, TNC, KIF18B, IGL, SCML1, AKR1C1,
TMT1A, CDCA3, GINS1, BUB1, NEK2, GAS1, NAT1, NQO1, NEBL, HMGCS1, KPNA2, ENO1, IDI1, CENPE, INSIG1, CNN3, YKT6, AURKA, CXCL9, RFC5, MELK, PLK1, RPA3, LSM4, DDIT4,
MYCBP, LUM, CCNB1, CDH2
